# Prestwick-860-3040

Organism: Homo sapiens
Source: Harmonizome dataset CMAP Signatures of Differentially Expressed Genes for Small Molecules
Set type: small molecule perturbation
Association: gene-small molecule associations by differential expression of gene following small molecule perturbation
Measurement: gene expression by microarray

Increased expression (100):
- ADGRB1 (adhesion G protein-coupled receptor B1)
- AGFG1 (ArfGAP with FG repeats 1)
- ALDH6A1 (aldehyde dehydrogenase 6 family member A1)
- ANKRD2 (ankyrin repeat domain 2)
- APC2 (APC regulator of Wnt signaling pathway 2)
- ARHGEF10 (Rho guanine nucleotide exchange factor 10)
- ARHGEF16 (Rho guanine nucleotide exchange factor 16)
- BCAS3 (BCAS3 microtubule associated cell migration factor)
- CALCR (calcitonin receptor)
- CAMK2A (calcium/calmodulin dependent protein kinase II alpha)
- CEP170B (centrosomal protein 170B)
- CHD5 (chromodomain helicase DNA binding protein 5)
- COL10A1 (collagen type X alpha 1 chain)
- CRYBG2 (crystallin beta-gamma domain containing 2)
- CSF2 (colony stimulating factor 2)
- CSN2 (casein beta)
- DCBLD2 (discoidin, CUB and LCCL domain containing 2)
- DDAH2 (DDAH family member 2, ADMA-independent)
- DGCR5 (DiGeorge syndrome critical region gene 5)
- DOT1L (DOT1 like histone lysine methyltransferase)
- DZIP3 (DAZ interacting zinc finger protein 3)
- EFR3B (EFR3 homolog B)
- EHD2 (EH domain containing 2)
- EPS8L3 (EPS8 signaling adaptor L3)
- EVX1 (even-skipped homeobox 1)
- EXT1 (exostosin glycosyltransferase 1)
- FCGBP (Fc gamma binding protein)
- FCN2 (ficolin 2)
- FZD4 (frizzled class receptor 4)
- GAS1 (growth arrest specific 1)
- GATA6 (GATA binding protein 6)
- GPRC5B (G protein-coupled receptor class C group 5 member B)
- GRK4 (G protein-coupled receptor kinase 4)
- GSTT1 (glutathione S-transferase theta 1)
- GUCY1A1 (guanylate cyclase 1 soluble subunit alpha 1)
- HNF4A (hepatocyte nuclear factor 4 alpha)
- HNRNPDL (heterogeneous nuclear ribonucleoprotein D like)
- HPSE2 (heparanase 2 (inactive))
- HR (HR lysine demethylase and nuclear receptor corepressor)
- IGFBP5 (insulin like growth factor binding protein 5)
- IGLL1 (immunoglobulin lambda like polypeptide 1)
- KCNK1 (potassium two pore domain channel subfamily K member 1)
- KIR2DS4 (killer cell immunoglobulin like receptor, two Ig domains and short cytoplasmic tail 4 (gene/pseudogene))
- KIT (KIT proto-oncogene, receptor tyrosine kinase)
- KLK7 (kallikrein related peptidase 7)
- KRT17 (keratin 17)
- LARGE1 (LARGE xylosyl- and glucuronyltransferase 1)
- MAGI2 (membrane associated guanylate kinase, WW and PDZ domain containing 2)
- MAP9 (microtubule associated protein 9)
- MC3R (melanocortin 3 receptor)
- MDK (midkine)
- MFAP3L (microfibril associated protein 3 like)
- MMP24 (matrix metallopeptidase 24)
- MPPE1 (metallophosphoesterase 1)
- MSTN (myostatin)
- MUSK (muscle associated receptor tyrosine kinase)
- NFKBIB (NFKB inhibitor beta)
- NRAP (nebulin related anchoring protein)
- PARVA (parvin alpha)
- PCP4 (Purkinje cell protein 4)
- PLN (phospholamban)
- PLPPR1 (phospholipid phosphatase related 1)
- POU1F1 (POU class 1 homeobox 1)
- PPP1R1A (protein phosphatase 1 regulatory inhibitor subunit 1A)
- PPP2CB (protein phosphatase 2 catalytic subunit beta)
- PRSS2 (serine protease 2)
- PSG11 (pregnancy specific beta-1-glycoprotein 11)
- RAD51B (RAD51 paralog B)
- RDH8 (retinol dehydrogenase 8)
- RELN (reelin)
- RTEL1 (regulator of telomere elongation helicase 1)
- RUNDC3A (RUN domain containing 3A)
- SEMA3C (semaphorin 3C)
- SH3BP1 (SH3 domain binding protein 1)
- SIGLEC8 (sialic acid binding Ig like lectin 8)
- SLC11A1 (solute carrier family 11 member 1)
- SLC22A7 (solute carrier family 22 member 7)
- SLC9A3 (solute carrier family 9 member A3)
- SNTB2 (syntrophin beta 2)
- SRPX2 (sushi repeat containing protein X-linked 2)
- ST3GAL2 (ST3 beta-galactoside alpha-2,3-sialyltransferase 2)
- SVIL (supervillin)
- SYNM (synemin)
- TAAR5 (trace amine associated receptor 5)
- TACSTD2 (tumor associated calcium signal transducer 2)
- THSD7A (thrombospondin type 1 domain containing 7A)
- TMEM140 (transmembrane protein 140)
- TNFSF11 (TNF superfamily member 11)
- TNP2 (transition protein 2)
- TOX (thymocyte selection associated high mobility group box)
- TRBC1 (T cell receptor beta constant 1)
- TSKU (tsukushi, small leucine rich proteoglycan)
- TSR3 (TSR3 ribosome maturation factor)
- TYMP (thymidine phosphorylase)
- UGT2B17 (UDP glucuronosyltransferase family 2 member B17)
- UNC119 (unc-119 lipid binding chaperone)
- ZCCHC14 (zinc finger CCHC-type containing 14)
- ZNF287 (zinc finger protein 287)
- ZNF407 (zinc finger protein 407)
- ZZEF1 (zinc finger ZZ-type and EF-hand domain containing 1)

Decreased expression (98):
- MXD3 (MAX dimerization protein 3)
- EDAR (ectodysplasin A receptor)
- RAPGEFL1 (Rap guanine nucleotide exchange factor like 1)
- ZNF286A (zinc finger protein 286A)
- NAA80 (N-alpha-acetyltransferase 80, NatH catalytic subunit)
- PGGT1B (protein geranylgeranyltransferase type I subunit beta)
- SPATA2L (spermatogenesis associated 2 like)
- CWF19L1 (CWF19 like cell cycle control factor 1)
- CCDC106 (coiled-coil domain containing 106)
- SLC35F5 (solute carrier family 35 member F5)
- YY2 (YY2 transcription factor)
- HROB (homologous recombination factor with OB-fold)
- GSDMD (gasdermin D)
- RIC8B (RIC8 guanine nucleotide exchange factor B)
- GALK1 (galactokinase 1)
- CD82 (CD82 molecule)
- DENND1A (DENN domain containing 1A)
- NSUN6 (NOP2/Sun RNA methyltransferase 6)
- TSC22D4 (TSC22 domain family member 4)
- MCPH1 (microcephalin 1)
- BSPRY (B-box and SPRY domain containing)
- DEPDC5 (DEP domain containing 5, GATOR1 subcomplex subunit)
- DHRS11 (dehydrogenase/reductase 11)
- LRRC20 (leucine rich repeat containing 20)
- SPATA20 (spermatogenesis associated 20)
- PHC1 (polyhomeotic homolog 1)
- ZNF574 (zinc finger protein 574)
- KPNA5 (karyopherin subunit alpha 5)
- TRAF2 (TNF receptor associated factor 2)
- SREBF1 (sterol regulatory element binding transcription factor 1)
- GPATCH2L (G-patch domain containing 2 like)
- FLJ21369
- ZNF668 (zinc finger protein 668)
- TRIM36 (tripartite motif containing 36)
- ZNF428 (zinc finger protein 428)
- NFE2L3 (NFE2 like bZIP transcription factor 3)
- H3C8 (H3 clustered histone 8)
- NIPAL2 (NIPA like domain containing 2)
- HYOU1 (hypoxia up-regulated 1)
- GBP2 (guanylate binding protein 2)
- CCL20 (C-C motif chemokine ligand 20)
- LOC100286895 (cell division cycle 27 homolog pseudogene)
- SYNC (syncoilin, intermediate filament protein)
- SLC15A3 (solute carrier family 15 member 3)
- ALDOAP2 (ALDOA pseudogene 2)
- TSPYL2 (TSPY like 2)
- YIPF1 (Yip1 domain family member 1)
- ACP3 (acid phosphatase 3)
- MRPL44 (mitochondrial ribosomal protein L44)
- STAG3L4 (STAG3 cohesin complex component like 4 (pseudogene))
- DTX2 (deltex E3 ubiquitin ligase 2)
- TMEM209 (transmembrane protein 209)
- ACTR8 (actin related protein 8)
- ZNF225 (zinc finger protein 225)
- ST8SIA4 (ST8 alpha-N-acetyl-neuraminide alpha-2,8-sialyltransferase 4)
- DOLK (dolichol kinase)
- KLF2 (KLF transcription factor 2)
- MPZ (myelin protein zero)
- TNFRSF14 (TNF receptor superfamily member 14)
- CCDC186 (coiled-coil domain containing 186)
- OTUD3 (OTU deubiquitinase 3)
- LOC100287590
- PLA2G7 (phospholipase A2 group VII)
- PDE6B (phosphodiesterase 6B)
- ZNF10 (zinc finger protein 10)
- HERC4 (HECT and RLD domain containing E3 ubiquitin protein ligase 4)
- TRPC5 (transient receptor potential cation channel subfamily C member 5)
- RPL23AP32 (ribosomal protein L23a pseudogene 32)
- ZNF862 (zinc finger protein 862)
- TEC (tec protein tyrosine kinase)
- GJA1 (gap junction protein alpha 1)
- PMFBP1 (polyamine modulated factor 1 binding protein 1)
- SLC17A2 (solute carrier family 17 member 2)
- MX2 (MX dynamin like GTPase 2)
- TOM1 (target of myb1 membrane trafficking protein)
- PTCD1 (pentatricopeptide repeat domain 1)
- CDKL1 (cyclin dependent kinase like 1)
- MAGEH1 (MAGE family member H1)
- SP1 (Sp1 transcription factor)
- BAG4 (BAG cochaperone 4)
- HNRNPA3P1 (heterogeneous nuclear ribonucleoprotein A3 pseudogene 1)
- DDX31 (DEAD-box helicase 31)
- HOXB9 (homeobox B9)
- SKA1 (spindle and kinetochore associated complex subunit 1)
- PGAP6 (post-GPI attachment to proteins 6)
- H1-5 (H1.5 linker histone, cluster member)
- TAF13 (TATA-box binding protein associated factor 13)
- AP1G2 (adaptor related protein complex 1 subunit gamma 2)
- ACAD10 (acyl-CoA dehydrogenase family member 10)
- H2AC14 (H2A clustered histone 14)
- BAHD1 (bromo adjacent homology domain containing 1)
- FCGR1A (Fc gamma receptor Ia)
- RAB33A (RAB33A, member RAS oncogene family)
- ZNF675 (zinc finger protein 675)
- RHBDF2 (rhomboid 5 homolog 2)
- FCHO1 (FCH and mu domain containing endocytic adaptor 1)
- GALNT12 (polypeptide N-acetylgalactosaminyltransferase 12)
- CHPF (chondroitin polymerizing factor)
